Set: memantine-2934
Species: Homo sapiens
Database: Harmonizome dataset CMAP Signatures of Differentially Expressed Genes for Small Molecules
Set type: small molecule perturbation
Association: gene-small molecule associations by differential expression of gene following small molecule perturbation
Measurement: gene expression by microarray

Increased expression (100):
ABCA7, ABHD6, ADARB1, AGMAT, AIF1, ALDH1B1, ALDH4A1, ATN1, ATP6V0A2, B4GALT6, BAIAP2, CABP2, CACNA1I, CATSPERZ, CCDC88A, CLEC4A, CLTC, CNN1, CROT, CRYBG2, CYP2C9, DACT1, DDX3Y, DDX6, DNAJC16,
DUSP26, DUSP4, ECE1, EPS15L1, ESR1, F7, FN1, FZR1, GLRB, GSTT1, HEMK1, HKDC1, HPX, HRH4, HTR2A, IGFBP7, IGL, ITPR2, KHK, KIFC3, LMNA, LRRC41, LTBP1, MADCAM1, MAOA,
MID2, MIR9-1HG, MTA1, MTMR8, MYL11, NF2, NFKBIB, NINJ2, NPEPL1, NPTX1, NXN, OSGIN1, PARVB, PDE4D, PGAP3, PML, PNPLA3, PRDX2, RAB11FIP3, RASAL2, REPS2, RGS10, RPL23AP32, RUNX1T1, S100A1,
SCUBE2, SFN, SH3PXD2A, SIPA1, SLC25A23, SNAPC2, SPRR2B, SSTR4, SYNGR3, TAOK2, TAPBP, TMOD1, TNFAIP1, TRA, TRIM3, TSC2, TTC9, UTY, VPS53, XAB2, ZER1, ZFP36L2, ZNF202, ZNF768, ZNF821

Decreased expression (95):
- GEM (GTP binding protein overexpressed in skeletal muscle)
- MDM4 (MDM4 regulator of p53)
- RAB17 (RAB17, member RAS oncogene family)
- UPP1 (uridine phosphorylase 1)
- GPR85 (G protein-coupled receptor 85)
- MIR22HG (MIR22 host gene)
- SMAD7 (SMAD family member 7)
- SLC16A4 (solute carrier family 16 member 4)
- STRN (striatin)
- GABPA (GA binding protein transcription factor subunit alpha)
- NT5DC3 (5'-nucleotidase domain containing 3)
- SUV39H2 (SUV39H2 histone lysine methyltransferase)
- BIRC3 (baculoviral IAP repeat containing 3)
- ZDHHC14 (zDHHC palmitoyltransferase 14)
- PTGS2 (prostaglandin-endoperoxide synthase 2)
- RGS13 (regulator of G protein signaling 13)
- ZNF529 (zinc finger protein 529)
- KCTD20 (potassium channel tetramerization domain containing 20)
- FER (FER tyrosine kinase)
- IRF8 (interferon regulatory factor 8)
- CCDC91 (coiled-coil domain containing 91)
- TNFRSF12A (TNF receptor superfamily member 12A)
- DNAJB2 (DnaJ heat shock protein family (Hsp40) member B2)
- THAP10 (THAP domain containing 10)
- CISH (cytokine inducible SH2 containing protein)
- SERPINB6 (serpin family B member 6)
- SLC31A1 (solute carrier family 31 member 1)
- TLR4 (toll like receptor 4)
- ZNF250 (zinc finger protein 250)
- MAK (male germ cell associated kinase)
- SLC10A3 (solute carrier family 10 member 3)
- STAP1 (signal transducing adaptor family member 1)
- EPHX1 (epoxide hydrolase 1)
- DCAF17 (DDB1 and CUL4 associated factor 17)
- CD180 (CD180 molecule)
- MCPH1 (microcephalin 1)
- ZNF667 (zinc finger protein 667)
- CD69 (CD69 molecule)
- STAG3 (STAG3 cohesin complex component)
- PECR (peroxisomal trans-2-enoyl-CoA reductase)
- KPNA5 (karyopherin subunit alpha 5)
- IKZF5 (IKAROS family zinc finger 5)
- SPRYD7 (SPRY domain containing 7)
- SNX16 (sorting nexin 16)
- ZNF552 (zinc finger protein 552)
- MYO1E (myosin IE)
- RELB (RELB proto-oncogene, NF-kB subunit)
- SCML1 (Scm polycomb group protein like 1)
- TRABD (TraB domain containing)
- FOSB (FosB proto-oncogene, AP-1 transcription factor subunit)
- LPAR4 (lysophosphatidic acid receptor 4)
- LPAR6 (lysophosphatidic acid receptor 6)
- ISG15 (ISG15 ubiquitin like modifier)
- PLA2G12A (phospholipase A2 group XIIA)
- EGR2 (early growth response 2)
- DEPTOR (DEP domain containing MTOR interacting protein)
- H2BC10 (H2B clustered histone 10)
- XYLT2 (xylosyltransferase 2)
- ZNF155 (zinc finger protein 155)
- KIF1B (kinesin family member 1B)
- MAP3K7CL (MAP3K7 C-terminal like)
- PSKH1 (protein serine kinase H1)
- TGFBR1 (transforming growth factor beta receptor 1)
- ZNF480 (zinc finger protein 480)
- AKTIP (AKT interacting protein)
- OR2B6 (olfactory receptor family 2 subfamily B member 6)
- GID4 (GID complex subunit 4 homolog)
- CYP2R1 (cytochrome P450 family 2 subfamily R member 1)
- PRKAB2 (protein kinase AMP-activated non-catalytic subunit beta 2)
- PDZD7 (PDZ domain containing 7)
- KDM7A (lysine demethylase 7A)
- RRAGB (Ras related GTP binding B)
- GGTLC1 (gamma-glutamyltransferase light chain 1)
- CCRL2 (C-C motif chemokine receptor like 2)
- EDC3 (enhancer of mRNA decapping 3)
- SECISBP2 (SECIS binding protein 2)
- PPM1E (protein phosphatase, Mg2+/Mn2+ dependent 1E)
- HOXA1 (homeobox A1)
- ZNF280D (zinc finger protein 280D)
- ELAC1 (elaC ribonuclease Z 1)
- GPATCH2 (G-patch domain containing 2)
- N4BP2L2-IT2 (N4BPL2 intronic transcript 2)
- TFAP4 (transcription factor AP-4)
- MOCS3 (molybdenum cofactor synthesis 3)
- ZNF770 (zinc finger protein 770)
- GJA1 (gap junction protein alpha 1)
- SLC15A3 (solute carrier family 15 member 3)
- VCPKMT (valosin containing protein lysine methyltransferase)
- ZKSCAN3 (zinc finger with KRAB and SCAN domains 3)
- TM7SF2 (transmembrane 7 superfamily member 2)
- HCAR3 (hydroxycarboxylic acid receptor 3)
- SOAT1 (sterol O-acyltransferase 1)
- PMCH (pro-melanin concentrating hormone)
- PELI1 (pellino E3 ubiquitin protein ligase 1)
- CA5BP1 (carbonic anhydrase 5B pseudogene 1)
